CPC006 SKMEL28 6H-narciclasine-10.0
Homo sapiens, Enrichr library LINCS L1000 Chem Pert

Set type: genes differentially expressed after treatment with a drug or compound
Resource: https://clue.io/

Up-regulated or higher (180):
CAPN10 PKP3 REG1CP FBXO7 NOX4 BTD CREB3L1 CFH SUB1 DTNA TRAPPC11 HSPB1 KCNK5 DPP3 ZNF862 CCR9 LILRA6 BAP1 APPBP2 GFPT1 COQ8A EGFR CCL25 CACNG4 GALNS
HOXA1 ADCYAP1 UTP14A COPZ2 ARHGEF3 ANKRD10 NPHP4 SIRT3 AKR1B1 HIC2 ATP1A1 GPR22 ATP11A CKB NUDCD3 ARIH1 PPIL2 DIPK2B CSNK2A1 CCDC59 EPOR RAD50 PPP1R14B DGCR11 EIF1AX
GABRB3 WASHC3 LAMB4 CARMIL1 RHOA LAP3 AMDHD2 CHMP4A SH3BP5 LSM14A HNF4G ADAM11 ODR4 CACNG5 ATP2B1 PRCP AK2 CTRL TM4SF1 NOS3 ARL6IP1 ZC3H7B AURKA TRAPPC3 ADAMTS7
CENPS FZD8 BAG4 CALU ARHGAP28 CCND2 C1QA CDC42BPA CHKB CHD8 COLGALT2 DNAH6 ECH1 ADRA2A GPR107 MYOZ2 SPAG7 ABCA5 ARHGAP33 LRPAP1 SORBS3 ARL4D H4C4 EI24 ATP5F1D
CAV2 HEMK1 NTRK2 CD44 ABCD3 CDC25B TMT1A ARPC2 ITPR1 DERA VWA7 COCH P4HA2 UBE2C ASPA PLK1 CEP104 AP2S1 PRKAG2 ARSD PTPRF ADH5 DNAAF2 GTF2E2 GCFC2
SLC26A1 FOXC2 DDX31 TCP10L3 SMNDC1 PAN2 CDC14B PCGF2 HLF CA14 AQP1 CCHCR1 ATG9A BCLAF1 IL16 OXA1L NOX5 TAF1A HIGD2A UBQLN2 DPM2 ATP5MJ DYNLT1 LMCD1 PPP1CA
TESK1 ARHGAP35 ANGPTL2 BEX4 NOTCH1 DUSP5 TLCD3A APBA1 ITGB1 EN1 KSR1 EPS8L1 BNC2 HOMER2 ZNF91 SMYD3 OGFOD3 H2BC4 NABP1 ASIC2 APMAP P4HTM C11orf71 CAB39 HAVCR1
HNRNPAB BTN2A2 ENPP1 INHBE CBFA2T2

Down-regulated or lower (88):
RNMT BLOC1S1 AFF1 AP3S2 DIAPH1 CCT8L2 BAD CDC14A LYRM1 ID4 AGPAT2 XRCC4 CEP85 EDNRA GNAQ IFT122 AASDHPPT GNG11 CYP2A7 CACNB1 ATRN DMAC2L NGRN ABR ELK1
CRY2 INO80B PIK3R4 CCN2 ADCY2 CCZ1 GABRR2 CTNNA1 KPLCE AMZ2 DNAJC6 PCLAF ZSCAN18 CASP3 GDPD5 DHRS2 EPOR CACYBP PTGDR USP22 SLC22A17 PFKL SUV39H1 BCAT2 TSC22D3
TALDO1 TANC2 H2AC16 BABAM2 FAM53B GOSR2 EML3 PSMC6 CUEDC1 APOBEC1 COL8A1 PTK2 HESX1 ATP8B2 ATP2A3 ALPG CSF2RA ACOT7 CCNF GZMK EIF5A GNAT1 AGER CD55 NAV2
DYRK1B CYP1A1 ADAM17 DCAF7 KDSR CD7 ATF7IP2 CRYBB1 EHD1 DNAH3 TIMM22 RFX5 HHEX
